Gene set: BRD-A19500257_geldanamycin_MDAMB231_24_h_1.11_um
Species: Homo sapiens
Database: Harmonizome dataset LINCS L1000 CMAP Signatures of Differentially Expressed Genes for Small Molecules
Set type: small molecule perturbation
Association: gene-small molecule associations by differential expression of gene following small molecule perturbation
Measurement: gene expression by L1000 assay

Increased expression (106):
1060P11.3, ACSL3, ADA, AFF1, ARID5B, ASCL1, ASMTL, ASS1, AURKA, AUTS2, B3GNT1, BEX1, BRD8, CCL20, CCNG2, CDH1, CDH3, CFB, CLU, COL1A1, COL3A1, COL5A2, CRABP2, CRYAB, CRYZ,
CXCL5, CYP51A1, DDIT4, DEFB1, DHCR24, DHCR7, DLK1, DNAJB1, EFHD1, EGFL6, ENPP2, EPAS1, ERG28, FADS1, FDFT1, FKBP14, FTH1, FXR1, GAS1, GJA1, GLUL, GPRC5B, HMG20B, HMGCR, HMGCS1,
HOXC6, HSPA1A, HSPB1, HSPB8, HSPH1, IDI1, IGFBP3, INSR, JMJD6, KDELR3, KIF14, KIF20A, KIF2C, KPNA2, KRT4, LAMP3, MAGED1, MAGED2, MSMO1, MYH10, MYL9, MYRF, NEBL, NISCH, NOTCH3,
NUCB2, NXN, OBSL1, P4HA2, PEG3, PIK3C2B, PRUNE2, QPRT, RAB11FIP1, RGS5, SC5D, SELENOP, SERP1, SERPINH1, SLC1A1, SLC2A10, SLC39A6, SLC6A14, SLPI, SQLE, SREBF2, STC2, STK26, TCF4, TMEM97,
TNS1, TSPAN13, UGCG, YIPF5, ZNF331, ZNF91

Decreased expression (148):
EGR3, SPATS2L, LGALS3, PTHLH, ELOVL6, S100B, SRPX, CD44, MT1F, IL17RB, HDAC9, WWTR1, ARL4C, LAMB3, TIPIN, MARCKS, FZD7, ITGA6, CCND1, RGS20, RNF128, BIRC2, AHR, G0S2, CAPN2,
YAP1, DKK3, POLE2, FXYD3, ACSL5, CD58, PLIN2, LIF, ENO1, SPON1, HBEGF, ANO1, JUN, MCM6, RASA1, RPIA, MICAL2, TGFA, JAG1, MTSS1, MYBL1, HMGA1, OSBPL10, MGLL, PLEK2,
NIBAN1, SERPINB1, NT5E, MT1HL1, ADM, AMIGO2, PLAUR, PLAU, DUSP5, MALL, EPHB2, PCNA, MCM2, MCM7, TGFBI, SMYD2, GEM, MT1X, TFF3, FUT8, SERPINE1, DUSP6, HMGA2, MCM5, SERPINE2,
EPS8, IER3, PHLDA2, TIPARP, PRIM1, MT1G, IFI16, TYMS, SLC20A1, MMP1, AP1S2, AXL, ETV5, MCL1, ATF3, ASPH, DUSP4, TFDP1, MYBL2, SLC16A3, CCN2, COTL1, DHFR, CCN1, MCM3,
TMEM158, VEGFC, F2RL1, VCAN, NELL2, DLX2, MAP1B, SOX9, ZFP36L1, MTHFD1, PLAT, GREM1, GPM6A, DOCK4, MT2A, MT1H, AREG, PTPRZ1, NQO1, CDK5R1, BRCA1, FABP5, ETV1, MT1E, AKR1C3,
DTL, PRSS3, SORBS1, FXYD5, EREG, SYBU, FERMT1, TOP1, CPA3, MCM4, ADRB2, CDCP1, GINS2, CENPU, FOSL1, EPHA2, LRP4, TSPAN5, TNFRSF12A, CCNE2, PHLDA1, TRIB2, FJX1
